Organism: Homo sapiens
Source: Harmonizome dataset LINCS L1000 CMAP Signatures of Differentially Expressed Genes for Small Molecules
Set type: small molecule perturbation
Association: gene-small molecule associations by differential expression of gene following small molecule perturbation
Measurement: gene expression by L1000 assay

Increased expression (66):
- 1060P11.3
- ABCG1 (ATP binding cassette subfamily G member 1)
- ACOX2 (acyl-CoA oxidase 2)
- ALDH2 (aldehyde dehydrogenase 2 family member)
- ARHGEF2 (Rho/Rac guanine nucleotide exchange factor 2)
- ASNS (asparagine synthetase (glutamine-hydrolyzing))
- BNIP3L (BCL2 interacting protein 3 like)
- CARMIL1 (capping protein regulator and myosin 1 linker 1)
- CARS1 (cysteinyl-tRNA synthetase 1)
- CDC42EP3 (CDC42 effector protein 3)
- CDKN1C (cyclin dependent kinase inhibitor 1C)
- CHPT1 (choline phosphotransferase 1)
- CLDN18 (claudin 18)
- CRISP3 (cysteine rich secretory protein 3)
- CSGALNACT1 (chondroitin sulfate N-acetylgalactosaminyltransferase 1)
- CST1 (cystatin SN)
- CTSL (cathepsin L)
- CXCL2 (C-X-C motif chemokine ligand 2)
- DUSP1 (dual specificity phosphatase 1)
- DUSP6 (dual specificity phosphatase 6)
- EGR1 (early growth response 1)
- EIF4EBP1 (eukaryotic translation initiation factor 4E binding protein 1)
- EPRS1 (glutamyl-prolyl-tRNA synthetase 1)
- ETV5 (ETS variant transcription factor 5)
- GOLM1 (golgi membrane protein 1)
- H2AC6 (H2A clustered histone 6)
- H2BC12 (H2B clustered histone 12)
- HSD17B11 (hydroxysteroid 17-beta dehydrogenase 11)
- IL1R2 (interleukin 1 receptor type 2)
- JAG1 (jagged canonical Notch ligand 1)
- KRT18 (keratin 18)
- KRT7 (keratin 7)
- LYN (LYN proto-oncogene, Src family tyrosine kinase)
- MAP1B (microtubule associated protein 1B)
- MET (MET proto-oncogene, receptor tyrosine kinase)
- MICAL2 (microtubule associated monooxygenase, calponin and LIM domain containing 2)
- MTA1 (metastasis associated 1)
- MTHFD2 (methylenetetrahydrofolate dehydrogenase (NADP+ dependent) 2, methenyltetrahydrofolate cyclohydrolase)
- MXI1 (MAX interactor 1, dimerization protein)
- PENK (proenkephalin)
- PHGDH (phosphoglycerate dehydrogenase)
- PIP5K1B (phosphatidylinositol-4-phosphate 5-kinase type 1 beta)
- PSPH (phosphoserine phosphatase)
- PYCR1 (pyrroline-5-carboxylate reductase 1)
- RCN1 (reticulocalbin 1)
- RGS1 (regulator of G protein signaling 1)
- RGS2 (regulator of G protein signaling 2)
- SLC16A1 (solute carrier family 16 member 1)
- SLC2A3 (solute carrier family 2 member 3)
- SLC39A14 (solute carrier family 39 member 14)
- SLC67A1 (solute carrier family 67 member 1)
- SLC7A11 (solute carrier family 7 member 11)
- SORBS2 (sorbin and SH3 domain containing 2)
- SOX9 (SRY-box transcription factor 9)
- STC1 (stanniocalcin 1)
- SYNM (synemin)
- TARS1 (threonyl-tRNA synthetase 1)
- TM9SF3 (transmembrane 9 superfamily member 3)
- TNS1 (tensin 1)
- TRAF5 (TNF receptor associated factor 5)
- TSC22D1 (TSC22 domain family member 1)
- TSPAN8 (tetraspanin 8)
- TXNL4B (thioredoxin like 4B)
- XK (X-linked Kx blood group antigen, Kell and VPS13A binding protein)
- YARS1 (tyrosyl-tRNA synthetase 1)
- ZMYND8 (zinc finger MYND-type containing 8)

Decreased expression (74):
AKR1C1, AKR1C2, ASF1B, ASPM, ATAD2, BIRC5, CDC45, CDCA3, CDK1, CLEC11A, CORO1A, CRABP2, CSRP2, CTSH, DBF4, DBI, DDX39A, DMTF1, DNAJC9, EFEMP1, EMP2, EZH2, FABP4, FEN1, GINS2,
GSTT1, GTSE1, H2AX, H2AZ2, IDH2, IGFBP2, IGFBP5, IL1RN, IMPA2, JPT1, KANK1, KIF14, KIF18B, KLK11, KPNA2, KRT13, MCM7, MYBL1, NPRL2, NR1H2, NUP85, NUSAP1, OIP5, PDLIM1, PLK1,
POLE2, POLE3, PPIC, PRC1, PSMA2, PTGDS, RPA1, S100A10, SELENOW, SERPINF1, SLC27A2, SPINK1, SQLE, STMN1, SYNGR2, TIMP3, TK1, TOP2A, TPX2, TUBB2A, TUBB3, TUBB4B, YBX3, YKT6

Gene list: BRD-K09951645_dabrafenib_HCC515_24_h_1.11_um
